Organism: Mus musculus
Source: Enrichr library RNAseq Automatic GEO Signatures Mouse
Set type: genes differentially expressed between conditions of a GEO RNA-seq study

Up-regulated or higher (250):
Bcam, Hars2, Ssbp2, Mybph, Gcgr, Pard3, Nt5c1a, Nat8l, Prrx2, Irag1, Smtnl2, Cyp39a1, Tlk1, Lrrc8e, Ryk, Fbxo40, Kcnq1, Cyb5r3, Prima1, Mthfd2, Rgs9, Epdr1, Igf2r, Arvcf, Tab3,
Pitpnm3, Psmb7, Inpp5j, Eola1, AW011738, Tmod1, Prkg1, Haus8, Cxxc4, Aig1, Ntan1, Pdcl, Rapsn, Aldh5a1, Nup62cl, Hes1, Ezr, Notch1, Dok4, Ctsh, Pik3r3, Laptm4b, Castor2, Chmp4c, Zbtb6,
Igsf3, Gm8707, Lrp1b, Fat3, Ppp1r3g, Serinc3, Vsnl1, Gramd2a, Gpr173, Slc25a34, Card11, Plxnb2, Arl5c, Castor1, Ctnnbl1, Shank2, Mpp2, Zfp385b, Abat, Acsf2, Masp1, Palmd, Rtf1, Satb1, Oaz2,
Lpcat1, Fgf18, Tspo, Gpsm3, Vsig2, Cuedc1, Zbtb26, Tnni2, Pck2, BC023829, Csdc2, Rabgap1, Gm38393, Lurap1, Aldh1b1, Col27a1, Itm2c, Gramd4, Plaat3, Mybpc3, Atp1a2, Aox1, Rasd1, Heyl, Cdh13,
Nrarp, Pter, Chd3, Serpinb6b, Slc19a2, Plxnb1, Mgat5, Arpc5l, Adcy6, Tnks, Smyd2, Gja6, Glrx, Pla2g3, Rc3h2, Ccser2, Gucy1b1, Cpt1b, Stom, Ehd3, Adora1, Fxyd6, Lsm11, Ube2e3, Ramp1,
Fbxo9, Pygl, Ube2d1, Cracdl, Dhcr24, Tmx4, Sipa1l2, Myom3, Abtb3, Cep128, Gsta1, Agbl2, Chn1, Tmem50b, Pakap, Nudt16, Sh3bgr, Tefm, Ctdspl, Acot12, Sipa1l1, Senp7, Hcn1, Scube2, Tslp,
Lama2, Siae, Lrp6, Bmp2, Tead1, Cspg4, Rpl35, Rerg, Esam, Lrrfip2, Ppp6c, Tmem252, Cd82, Adrb1, Pnrc2, Mr1, Ces2g, Nphp1, C1qtnf5, Fam110c, Ip6k3, Rap1gap2, Lgalsl, Mcpt4, Atp8b2,
Rpl35rt, Trib3, Scai, Prdx6, Agt, Ppfia4, Kctd1, Dzip1l, Cck, Trak2, Ube2h, Edar, Ift57, Snrpn, Ak2, Tanc1, Perp, Pmm1, Pkig, Aqp4, Ccdc157, Spats2l, Galnt18, Pitpnc1, Ncan,
Mpi, Grhl3, Gss, Golga1, Adamtsl1, Thsd4, Tmc7, Gria1, Radil, Cimap1b, Ptrhd1, Jup, Htra1, Cers6, Cfap36, Cyria, Maged2, Ghr, Tfam, Igfbpl1, Ppargc1b, Erbb4, Ccdc180, Vamp5, Sh3bgrl2,
Cdk9, Pkia, Lrrc4b, Slc23a1, Plod2, Nt5c3, Drc8, Clasp1, Mtus1, Slc8a2, Nat8f3, Ndufa8, Abr, Notch2, Slit3, Dixdc1, Srd5a1, Idi1, Atp1b2, Hey1, Slc25a45, Dennd1a, Itga7, Pde1b, Lgmn

Down-regulated or lower (250):
Smad7, Sertad1, Mfn2, Plin4, Carm1, Rbm14, Gosr2, Gpx3, Abra, Scn2b, Nkain1, Ldha, Slc39a8, Nr4a2, Fntb, Eloa, BC021891, Nptxr, Tmc6, Fkbp11, Ccn1, Syde2, Micall1, Gpc1, Plod1,
Optn, Id3, Rhd, Acy1, Frmd5, Kank1, BC022687, Trim72, Rnf187, Idua, Sord, Galk1, Chst11, Polr1c, Crlf3, Tmem268, Dusp5, Mapk6, Wtip, Ccn2, Rxfp1, Tmem117, Atcay, Akt2, Rorc,
Sema3c, Zfhx2, Mgmt, Slc22a7, Bnip3, Gm2427, Podn, Trim67, Abhd17c, Lzic, Nudc, Kif7, Slc38a10, Oxct1, Polg, Selenos, Adamts19, Ggcx, Pdia5, Jag2, Nt5dc2, Plbd2, Ppp1r13b, Gm15500, Acvr1,
Gpr180, Dmxl2, Myl7, Inha, Aldh3b3, Cited4, Nppb, Pak6, Lpgat1, Srsf3, Dnajb6, Rpl17-ps5, Mc1r, Guk1, Garem2, Slc25a25, Dpm2, Clcf1, Nle1, Lats2, Trp53i13, Samd1, Mt3, Tuba4a, Ankrd29,
Nudt17, Mien1, Rpl9, Pdxdc1, Gng2, Prkcz, Rhobtb1, Dexi, Arfgap1, Myl4, Amotl2, Tbc1d16, Yif1b, Enho, Mtus2, Prkab1, Nomo1, Slc25a37, Tmem100, Kpna2, Id1, Sra1, Trim7, Vav2, Sec22b,
Slc2a10, Fndc5, Zfp710, Hnrnph3, BC004004, Maged1, Gm11868, Npy1r, Ddhd2, Cpox, Doc2g, Copb2, Npm3, Slc25a4, Dgkg, Scn10a, Acss1, Coxfa4, Npepl1, Gchfr, Lgi3, Pzp2, Pkdcc, Apbb1, Apip,
Nppa, Egln1, Jpt1, Slc15a4, Sik1, Kcnip2, Reep6, D630045J12Rik, Rpl10, Klre1, Whrn, Dusp18, Tead3, Gmppa, 2610028H24Rik, Dag1, Rpsa-ps10, Fastkd2, Icam4, Mrps6, Arl5b, Gfod1, Epb41l1, Sh3tc1, Hdlbp,
Ankrd13b, Trim28, Cdv3, Nacad, Adamts1, Eno3, Ptcra, Itga2b, Dnajc25, Padi2, Mybpc2, Tbx5, Zbtb42, Cdan1, Cdk5r1, Srf, Gm20708, Nr4a3, Atp6v0a2, Arl4a, Gsto1, Lgi2, Mapre2, Pomt1, Shld1,
Golt1b, Fzd2, Acad12, Mbp, Vegfa, Creb3l2, Acot7, Adgrb2, Slc17a9, Shisa2, Mif4gd, Usp10, Pxmp2, Mmachc, Scx, Grm1, Pip5k1b, Mlana, Cpsf1, Sln, Tmco4, Ints4, Mdk, Arhgap31, Ntsr2,
Tbc1d10b, Asb11, Egln3, Obsl1, Aebp1, Mvb12a, Ldhd, Hacd1, Adap1, Chtf8, Kbtbd13, Mybphl, Kbtbd12, Carnmt1, Esrp2, Atp6v1g1, Fbxw8, Fxn, Aif1l, Tnnt2, Msantd5f9, Hint1, Cntfr, Thap4, Cep170b

Gene set: Cardiomyocyte-Specific Right Left Atria GSE138253 1
Study: GSE138253
